SNF8
Homo sapiens, Harmonizome dataset CM4AI KOLF21J CRISPRi Gene Perturbation Atlas

SNF8, ESCRT-II complex subunit. SNF8, VPS25 (MIM 610907), and VPS36 (MIM 610903) form ESCRT-II (endosomal sorting complex required for transport II), a complex involved in endocytosis of ubiquitinated membrane proteins. SNF8, VPS25, and VPS36 are also associated in a multiprotein complex with RNA polymerase II elongation factor (ELL; MIM 600284) (Slagsvold et al., 2005 [PubMed 15755741]; Kamura et al., 2001 [PubMed 11278625]).[supplied by OMIM, Mar 2008] (NCBI Entrez Gene Database, 11267)

Set type: gene perturbation
Association: gene-gene perturbation associations by differential expression of gene A following perturbation of gene B
Measurement: gene expression by RNA-seq

Increased expression (265):
SLC28A2, FRG2C, CD226, CLRN1, PDZD9, PRDM7, FAM107A, ADGB, PKD1L1, ZEB2, SIM2, ADAM21, ZPLD1, CORT, GMFG, CRYZL2P-SEC16B, TSNAXIP1, PPARG, OPTC, CLC, TWIST1, ALOX15, TMEM229A, SPINK1, SPDYE4,
GNLY, UPB1, ANKRD22, AKAP14, C3orf80, CABP4, SOX17, FOXA1, UGT1A8, TXNDC8, CD160, DRICH1, NCKAP1L, CCL5, KHDC3L, SMIM9, CD68, FAM229A, MX2, MUC20, MMP28, DIO1, GALR3, AIPL1, CD164L2,
EDDM3A, KCNJ2, PDE7B, PRL, GABRA4, CC2D2B, SFTPD, ABCG4, DRP2, TDRD1, THSD1, AKR7L, TEX53, CCER1, DUSP9, SRGN, FMO2, PDF, GIPR, C15orf62, GATA3, LTB, MYO18B, SAPCD1, C3AR1,
OTOA, CALHM4, STPG3, SPATA46, CALHM5, PIERCE2, RTL9, TOMT, CZIB, NFIX, DDC, ROPN1, LRRC72, PCDHB14, SPATA22, ZNF436, CPED1, TAS2R31, FPR3, FPR1, ZNF98, MEP1B, IL11RA, RHOXF2, CFAP99,
POLR2J2, CCR8, CREB3L3, SEMA3G, BARHL1, ESR1, SH3TC1, GSTCD, C1orf167, PET100, OR8D4, SLC5A2, MPP4, GH2, BMX, DUSP28, CTF1, RSAD2, RAD21L1, CEBPA, CST7, TNR, CXCR5, SLC6A12, ACE,
TOPAZ1, ARMCX6, MST1, NUTM2D, PLGLB1, C5AR1, AK8, TBC1D26, FZD1, TRIM29, SLC32A1, LAIR1, HKDC1, SERPINB3, TBKBP1, CCDC78, ZPBP, SRD5A2, GOLGA8R, GCNT3, SEZ6L, CFI, POU4F1, BCL2L15, LHX8,
CLEC4G, PCDHGA7, ALOXE3, PPP1R14C, SLC22A24, SFRP4, FSHR, SIGLEC15, IDI2, ART3, TMPRSS13, MS4A12, PPP1R3G, KIF19, POU5F2, GALNT9, NR4A3, GGN, LPO, CCDC83, LEP, EMCN, TCN1, SPINT4, KRTAP4-1,
RDH16, DEFB134, GPBAR1, FRMPD2, MAS1, WNK4, ZNF804B, DCST1, PTCRA, IRX1, FAM9B, DDX10, KLHL32, FN1, ETV1, FAT1, JAM3, TNS2, TPD52L2, CLU, GXYLT2, RRN3, PARP15, RBM26, SOX4,
DRC8, CTHRC1, PPFIA1, RBPJL, FEM1B, CHP1, CILK1, NR2F6, GNAI1, ANAPC1, KIF3B, GPR139, LPCAT1, LOXHD1, MPZL2, ZNF688, KRI1, IK, NR2C1, ATXN2L, REXO2, CLEC16A, CST3, COL4A4, DPY19L4,
ANK2, ZHX2, NSMF, FAM53C, NPTX2, KEAP1, COPZ1, YAP1, PLD5, ZNF630, MEF2A, CFAP77, MB21D2, TYW1, RFXAP, DRC2, ASNSD1, SLC26A5, CD200R1L, CSTPP1, DAGLA, PRSS3, CMC2, ZC3H12A, RDH5,
ADAM33, CFAP126, PLEKHG5, STMN2, PLPP4, HCN3, GPC6, PRKACB, GPRIN3, TMEM258, AREL1, WTIP, C6orf136, GATAD1, VPS33A

Decreased expression (125):
HSD17B2, WFDC10B, CRACDL, ADGRA2, SMOX, MRGPRF, ADRA2C, DNAH6, ELMO3, SARNP, ATP6V0A4, GFI1B, PLXDC1, LGR6, ALPK1, SLC5A8, CD7, CACNA1I, ABHD1, ASMT, IFITM10, SLC5A12, WLS, PLK5, KYNU,
GRIN2C, PTGDR, BATF2, MUSK, PABPC4L, MZB1, SYT15B, FCHSD1, AOAH, TMOD4, PHETA1, SLC22A1, SLC49A3, TMEM225B, SCUBE1, IAPP, ZNF572, SLC47A2, TM6SF1, TLR5, CACNA1C, METTL9, CHCHD7, ZDHHC19, ZNF723,
WDR24, THNSL1, IDI1, CCDC85A, EXO5, MCEE, SHISA4, BCL7A, RBM42, TEX22, GAL3ST4, ARHGAP31, ITGA4, INPP1, NRN1L, SNAP47, DYNC1LI2, TSPAN4, TMEM198, RARRES2, RUVBL2, TRMT44, ZNF837, GTF2IRD2, RAP1A,
REXO1, CEP15, ALAD, AKNA, FSTL3, SULT1C4, KLHDC9, TECPR1, LPAR4, IKBKB, MAP2K3, SUB1, SYNPO2, HRH2, NOTCH3, C14orf93, TMEM178A, PIGP, CEP192, TMEM255B, NTM, PEX2, RASEF, RNASET2, IGFBP2,
TM6SF2, ZFP69, DAXX, PLPP7, MAOA, KDM3A, SKA2, CDK15, SERINC1, LRRC20, AMACR, RPL22L1, ASCC1, WNK1, TK2, ANAPC15, GPR135, GTPBP3, SAFB2, VAMP8, DYNLT2B, SLC39A1, SLCO4A1, SEM1, GTF3A
